Silenced gene: CTU1
Species: Homo sapiens
Database: CM4AI KOLF21J CRISPRi Gene Perturbation Atlas, Harmonizome

Up-regulated genes (512):
AACS, ADAM19, ADCK5, ADCY6, ADRA2C, AGAP6, AGL, AK7, AKAP6, ALKBH1, ALKBH6, AMMECR1L, ANKRD31, ANKRD34B, ANKRD45, AOAH, APBA3, APLP1, ARR3, ARSB, ARSL, ASAH2B, ATL1, ATP6V0A4, ATP6V1G1,
ATP7B, ATXN1, AZI2, B3GLCT, B4GALT7, BACH2, BAIAP2, BCAM, BMPER, BRK1, BRME1, BTBD17, C10orf143, C12orf57, C12orf60, C16orf46, C17orf100, C1orf210, C5, C5AR1, C8orf82, CAB39L, CACFD1, CACNA1I, CACNB1,
CACNG5, CARF, CASZ1, CBY3, CCAR2, CCDC159, CCDC28A, CCDC92B, CCL17, CCZ1, CD101, CD2BP2, CDH20, CDH24, CDHR1, CDKN2D, CEBPA, CENPM, CEP15, CERKL, CFAP410, CFAP53, CFAP65, CHRNB1, CHRNE,
CHTF18, CLDN3, CLDN4, CLIC6, CNBD2, COA1, COG1, COMMD5, CORO2B, COX17, CTNNBIP1, CUL2, CWF19L1, CYB561A3, DALRD3, DDHD2, DDX11, DDX20, DDX25, DDX41, DENND3, DEPTOR, DHRS3, DISC1, DNAH12,
DNAJA2, DNAJB9, DPP3, DPYSL5, DRAP1, DYNC1I1, DYNLT2B, DZIP1L, EBF4, ECHDC2, ECSCR, EEF1A2, EFCAB8, EIF2AK3, EIF2B3, ELMOD3, ENPP5, EPB41L4A, EPC1, EPCIP, EPHA5, ERBB4, ERCC6L, EVC2, FAHD2A,
FAM111A, FAM185A, FAM219B, FAM89B, FASTKD5, FAXDC2, FBN1, FBXL16, FBXO28, FBXO48, FGD1, FLAD1, FLNC, FLYWCH1, FMO5, FOXL2NB, FRMD6, FRZB, FXR2, GABRG3, GALC, GALNT16, GALR1, GAS2, GBA1,
GCFC2, GDF3, GDPD2, GEMIN4, GEMIN8, GFOD1, GFPT2, GGA3, GGH, GHDC, GID4, GLI1, GLRX2, GLT8D2, GNAI3, GNAS, GOLGA7, GOPC, GPC5, GPN2, GPR158, GPR160, GPR82, GUCY1A2, H2AC14,
H2AC6, H2BC9, HACL2, HAUS7, HINT3, HNRNPLL, HPS6, HSD11B2, IFI35, IGHMBP2, IL18, IL20RA, INTS6L, IREB2, ITGA2, ITGA2B, ITPRID2, KAZN, KBTBD11, KBTBD4, KCNK13, KCNN2, KCTD17, KDELR3, KLF8,
KLK14, KNDC1, LAD1, LAMB2, LGALS4, LGI2, LMAN2L, LMF1, LMO1, LOC124902436, LOC124904942, LOC730098, LRATD1, LRRC34, LRRC37A3, LRRC42, LRRC51, LRRCC1, LRRN2, LTBP3, LUC7L2, LYSMD3, MAOB, MAP2K3, MAP3K12,
MAP7D1, MAPKAPK3, MARVELD1, MAST1, MAZ, MBLAC2, MED20, MEGF11, MEI4, MERTK, METRNL, METTL18, MGARP, MITF, MLIP, MNMIP1, MSANTD7, MTERF4, MTTP, MTURN, MYH11, MYOZ1, NAA30, NACC2, NCBP2AS2,
NCR3, NDUFS6, NEFL, NEK5, NEK6, NFIL3, NIBAN3, NLRX1, NMI, NMNAT1, NMT1, NOTCH1, NPAS2, NPHP1, NPIPB6, NPW, NR2C2AP, NRIP1, NRIP3, NRK, NRL, NRXN2, NT5C, NT5M, NUAK2,
NUSAP1, NXNL2, OGN, OLFM3, OLIG1, OPN1SW, OSBPL7, P2RY12, PAK3, PALM3, PATZ1, PBK, PCDHB14, PDE4B, PDGFRL, PDLIM3, PDPK1, PEX19, PGP, PIGM, PITPNM2, PLAU, PLCB2, PLCL2, PLEKHG7,
PLPP6, PLSCR4, PLXNB2, PMM1, PNPLA2, POGK, POMGNT1, PORCN, POT1, PPFIA2, PPIC, PPIH, PPIL2, PPP1R13L, PPP5C, PRDM11, PRELID1, PRELID3B, PRMT8, PRMT9, PRSS16, PTAR1, PTPRR, PURA, PYDC1,
R3HCC1, RAB11FIP2, RAB26, RAB27B, RAB43, RABGAP1, RALGDS, RALYL, RAPGEF5, RARS2, RASSF4, RBFOX3, RBPJL, REPS1, RFXAP, RGL1, RHOT2, RILPL2, RIMS4, RNASE6, RPUSD4, RRAS, RRP8, RSPH10B2, RWDD4,
SACK1E, SAMTOR, SAP130, SAXO5, SCCPDH, SCNN1A, SCRN2, SDCBP2, SDE2, SERPINA5, SERPINB6, SFRP4, SGCD, SGSM2, SGSM3, SH2D3A, SH3GL1, SHROOM2, SLC15A1, SLC16A7, SLC17A5, SLC25A1, SLC25A38, SLC25A39, SLC2A11,
SLC31A2, SLC35A2, SLC35A3, SLC38A4, SLC39A11, SLC39A7, SLC39A8, SLC44A1, SLC7A1, SLC7A11, SLC9B1, SLC9B2, SLFNL1, SMIM19, SMIM38, SNIP1, SNRPC, SOX3, SPESP1, SPHKAP, SPMIP5, SPNS1, SRPRB, SRR, SSC4D,
STAMBPL1, STARD9, STK40, STMN3, STS, SULT1A2, SUPT6H, SYT16, SYTL2, TAC4, TADA2B, TAF13, TAGLN3, TBC1D8B, TBCCD1, TCEANC2, TCF15, TCTN3, TDP1, TESC, TFB1M, TGFBRAP1, THAP2, THBS4, THOC3,
TIMM17B, TKFC, TLCD3A, TLL1, TLR2, TMC8, TMEM161A, TMEM179, TMEM184A, TMEM35A, TMEM8B, TNFAIP3, TOGARAM1, TRABD2A, TRAF3IP2, TRAM1L1, TRANK1, TRHDE, TRIM32, TRIM41, TRMT9B, TRPC5, TXK, TYMP, UBAP1L,
UBR7, UCK1, UCKL1, ULK1, UNC119B, UNKL, UPK3BL1, UQCC4, UQCR10, UROS, USP27X, USP51, UVSSA, VAMP1, VIM, VPS37B, WDR45, WDR55, WDR90, WRAP53, WRAP73, YIF1B, YIPF5, ZBED3, ZBTB45,
ZBTB7C, ZC3H12C, ZC3H8, ZCCHC24, ZCCHC4, ZKSCAN8, ZMAT5, ZMIZ1, ZNF184, ZNF224, ZNF239, ZNF25, ZNF362, ZNF391, ZNF442, ZNF471, ZNF473, ZNF490, ZNF513, ZNF526, ZNF536, ZNF549, ZNF586, ZNF600, ZNF614,
ZNF627, ZNF709, ZNF711, ZNF76, ZNF761, ZNF780A, ZNF783, ZNF805, ZNF880, ZNF883, ZNFX1, ZSCAN29
